# LJP006 SKBR3 3H-geldanamycin-0.12

Organism: Homo sapiens
Source: Enrichr library LINCS L1000 Chem Pert
Set type: genes differentially expressed after treatment with a drug or compound
Resource: https://clue.io/

Up-regulated or higher (24):
- ICAM2 (intercellular adhesion molecule 2)
- CXCL14 (C-X-C motif chemokine ligand 14)
- HSPH1 (heat shock protein family H (Hsp110) member 1)
- HSPA6 (heat shock protein family A (Hsp70) member 6)
- HERPUD1 (homocysteine inducible ER protein with ubiquitin like domain 1)
- BAG3 (BAG cochaperone 3)
- DDIT4 (DNA damage inducible transcript 4)
- MSLN (mesothelin)
- MAGEA6 (MAGE family member A6)
- DNAJB1 (DnaJ heat shock protein family (Hsp40) member B1)
- KLF9 (KLF transcription factor 9)
- TUBB2A (tubulin beta 2A class IIa)
- HSPB1 (heat shock protein family B (small) member 1)
- RHOB (ras homolog family member B)
- MAGEA3 (MAGE family member A3)
- SPINK1 (serine peptidase inhibitor Kazal type 1)
- SOCS2 (suppressor of cytokine signaling 2)
- HSPA1A (heat shock protein family A (Hsp70) member 1A)
- MAGEA12 (MAGE family member A12)
- SFRP1 (secreted frizzled related protein 1)
- DLC1 (DLC1 Rho GTPase activating protein)
- FGFR3 (fibroblast growth factor receptor 3)
- PTX3 (pentraxin 3)
- FABP5 (fatty acid binding protein 5)

Down-regulated or lower (20):
- APMAP (adipocyte plasma membrane associated protein)
- ARMCX2 (armadillo repeat containing X-linked 2)
- CD24 (CD24 molecule)
- CLU (clusterin)
- DNAJC12 (DnaJ heat shock protein family (Hsp40) member C12)
- FBXO21 (F-box protein 21)
- GATA2 (GATA binding protein 2)
- GRB14 (growth factor receptor bound protein 14)
- GULP1 (GULP PTB domain containing engulfment adaptor 1)
- IER3 (immediate early response 3)
- LYZ (lysozyme)
- MMP9 (matrix metallopeptidase 9)
- MPO (myeloperoxidase)
- NQO1 (NAD(P)H quinone dehydrogenase 1)
- PCNA (proliferating cell nuclear antigen)
- RBP1 (retinol binding protein 1)
- SCGB2A1 (secretoglobin family 2A member 1)
- SERPINE2 (serpin family E member 2)
- SGCB (sarcoglycan beta)
- SST (somatostatin)
